# ZNF727

Organism: Homo sapiens
Source: CM4AI KOLF21J CRISPRi Gene Perturbation Atlas, Harmonizome

Up-regulated genes (252):
ACTL10, SIDT1, NCR3LG1, UCP1, TTPA, AMDHD1, RUMY3, OR2AT4, TMEM71, CMPK1, CRB1, C20orf144, VCX3A, PLCD4, PCDHGB3, STAP1, MAP1LC3C, CARD9, ABI3BP, DNAH10, OAF, CACNA1I, ZC3H12D, FRMD3, PNLIPRP2,
PKP1, TMEM82, EBPL, MUCL1, TMEM236, AADACL4, C18orf63, PLA2G2C, PABPC1L2A, SLC6A18, CNR2, GALNTL5, NEURL4, ZNF98, ALX3, PDE1B, PPP4R1, GPR21, PRDM6, GIP, ASS1, GLA, BFSP2, WNT3A, IL5,
DNAI7, ENPP6, RGPD5, ARFGEF2, SLC4A9, LYRM7, MCHR2, HTR2A, TEX50, PRR29, CDH19, EIF2S3B, ASCL3, MORF4L2, SPMIP9, TDRD9, LAX1, GPAT3, APOC2, KCNH6, ARMCX3, COL27A1, SKI, CRCP, PEAR1,
OR5V1, PSMF1, EFL1, PKHD1, UMOD, FLI1, ADRA2A, SLC4A1, PCDHB13, LYVE1, TAF1L, CHRFAM7A, SHOC2, GADL1, CLDN20, RBP2, LRRN4CL, THRSP, ANGPTL6, NR4A3, OR10G3, ABLIM3, SMARCAL1, TLE5, ECM1,
SLFN5, ZC2HC1B, PLEKHS1, PCDHB11, ATP6V0D2, LMNA, PLEKHB1, LRRC57, SPATA31H1, CRISPLD1, NQO2, SDS, MOSPD2, GLYATL1B, CD8A, ZNF608, DLK2, EFCAB3, SMCO3, PCBD2, NOTCH2NLB, AKNAD1, RRAGB, WFDC8, NKX1-2,
TMEM200C, TDO2, A4GNT, ST8SIA4, PDE4A, SLC11A1, FBXO47, CD244, GPR55, ADIRF, MEP1B, AMFR, OR2A42, FIBP, DKK1, SPDEF, EVI5L, CLCA1, ENTPD8, GCOM1, SMIM22, BIRC3, PAX5, TCEA3, ZBTB16,
CD96, FAM180A, USP30, STRIT1, NOS2, CFAP141, SPINT4, ACRBP, CAGE1, RNF128, TSPAN13, OSBPL9, ST6GALNAC1, SMIM32, FSCN2, EVPL, LBX2, NLRP3, H4C14, RAB6B, USP50, PHACTR4, HOPX, APLN, RAB41,
RFC4, PRPF39, CDIPT, OGFR, TOPAZ1, S1PR1, LRRC43, BTNL3, STARD6, GOLGA6L7, CXCL17, DLX6, MKNK1, LCT, VIT, RLN1, NCAM1, CFAP97D1, CEP295NL, C9orf40, FPR2, RGS8, CDCP2, SYNE3, THSD1,
DUXB, OPRL1, NOVA1, MAP7D2, HGF, IFNL4, CIMIP2A, BEND7, MAPKAP1, GSDMB, HEATR9, SLC6A13, ENDOU, G3BP1, MS4A12, PAX3, GFY, SERPINE3, SHB, POLD3, VPS25, GNA11, SLC5A9, EXOC1, H4C11,
AKR1B10, PRTN3, ADAM20, PARVG, IGSF10, C11orf91, VSIG10L2, CCNA1, MSANTD7, FRMPD2, LOC107986837, GYS2, CLCNKA, CD8B2, TAF7L, SRXN1, ODAPH, NLRP5, CFAP69, TBC1D15, SLC26A8, KHDC3L, CCIN, MED29, C1QL3,
CYP27B1, ABCC12
